# Cepharanthine_Hs 766T

Organism: Homo sapiens
Source: Harmonizome dataset Tahoe Therapeutics Tahoe 100M Perturbation Atlas
Set type: drug perturbation
Association: gene-drug perturbation associations by differential expression of gene following drug perturbation
Measurement: gene expression by RNA-seq

Cepharanthine perturbation in Hs 766T cell line (Tahoe Therapeutics)

Increased expression (100):
FTH1 TMSB4X LMO7 PLEC PODXL TIMP3 HLA-B MEGF6 MT2A B2M EHBP1L1 BHLHE40 KCNK1 TMSB10 HSPG2 LAMA5 EEF2 PALM2AKAP2 NCOR2 IGFBP6 MYH9 FLNA AHNAK PDE4D KCNMA1
RPL7A SULF2 EZR CALR SCD PCDH1 AHNAK2 IFITM3 HLA-C NAV2 IFITM1 C1D FLNB FTL TGM2 CEP250 ITGB4 SLCO4A1 LAMC2 ACTN4 NFATC2 HLA-A SLC35F3 CD44 ACSS2
SF3A1 ITGA3 RNF213 ZMYND8 SH3PXD2A SRRM2 APP SFTPA2 MPRIP TXNIP TSPYL2 DDX17 PLEKHG5 ADM B4GALT1 MKI67 GNPDA1 ITPR3 TSPAN3 PPDPF RPS19 BACE2 JAG1 TINAGL1 H1-0
HSPA8 EXT1 GRAMD1B YBX1 RASA3 SLC16A3 PPP1R15A LOC112694756 QSOX1 ANKRD11 CSNK1E PLXNB2 TPT1 ERGIC1 RYR2 SPTBN1 MT1X CELSR1 TPR ZMIZ1 THRAP3 SLC6A6 NR4A2 PPP1R18 VEGFA

Decreased expression (100):
IL1RAPL1 DPYD CD55 RBM39 NAMPT CLU MEF2A CUL4B ITCH MTSS1 ITGA2 RPS2 HSP90B1 NRIP1 ERC2 ANKRD33B PDLIM5 CANX CDK6 ZC3HAV1 POTEF FOXO1 VCL ARL6IP1 RAI14
GOLGA4 KMT2E HSPA5 RIN2 MBNL1 DSTN SEC31A NPM1 CLIC4 CTNNA1 SULF1 PLS3 ANLN KRT6A NEK7 ADAMTS16 ARFGEF2 VMP1 STC1 CAV1 NFAT5 KDM6A PRELID2 RAB10 NR3C1
KTN1 HP1BP3 PTK2 PHLDA1 CBFA2T2 CALM2 SPAG9 COG6 PTPN13 COG5 CAMK2D KIAA1217 PIBF1 PICALM ZNF292 COPB1 ERO1A CTNND1 SRP54 NCOA3 ITGB1 IL6ST ADAMTS6 TPX2 ZFC3H1
PIK3C2A SUCO NAP1L1 TRIO EIF4G2 FNDC3B SDCBP SAMD9 TAX1BP1 KDM7A CAPZA1 MYO10 UBE2V1 AP3B1 YAP1 ANKIB1 ITGA6 FNDC3A SLCO1B3 IARS1 DHRS3 ASH1L LNPEP RBFOX2 ANKHD1
